Set: CPC006 HT29 24H-wortmannin-10.0
Species: Homo sapiens
Database: Enrichr library LINCS L1000 Chem Pert
Set type: genes differentially expressed after treatment with a drug or compound
Resource: https://clue.io/

Up-regulated or higher (92):
ABR ACOX1 ACTL6A AGER AK2 ALDH1L1 ALDH4A1 AP2B1 APEX1 APOC4 APOE APOOL ARHGDIA ARMC6 ASB6 ASF1B ASGR2 ATXN2L AVIL BAG3 BCLAF1 BICD2 CACNB2 CAD CAPN9
CASP6 CCL17 CCNI CD58 CLDND1 CLEC10A CLEC16A CNOT1 CNPPD1 CPSF7 CUL9 CYP2R1 DDX47 DGCR6L DGCR8 DNASE1L2 DPT DTX2 DUSP22 DYRK2 EPRS1 EYA2 FAM131B FGFR2 FZD9
GABRA6 GAD2 GART GCLC GGT1 GHR HAB1 HEXB HILPDA HUS1 IDUA IFI44L IGF1R ITGA8 JPT2 KDM6A KRT5 MAPKBP1 MAPRE3 MFNG NOP14-AS1 NTRK3 OR10J1 PPFIBP1 PPID
PROM1 PROS1 PTPN13 PTPRF RTN3 SYNRG TBC1D1 TCTA TGFB2 TMEM50A TNFRSF11B ULK2 XRCC4 ZNF512B ZNF813 ZWILCH ZWINT

Down-regulated or lower (22):
CCDC15, COL5A1, RPN1, DTNB, ATP5MJ, ASMT, CD47, GFPT2, DAXX, STAT5B, ASB1, CDKL5, MTCL1, HROB, OXCT1, GNAT1, GPATCH3, ITGB5, TIMM17B, FRAT2, TFDP1, GRK3
